Set: AURKA
Organism: Homo sapiens
Source: Harmonizome dataset LINCS L1000 CMAP CRISPR Knockout Consensus Signatures
Set type: gene perturbation
Association: gene-gene associations by differential expression of gene A following perturbation of gene B
Measurement: gene expression by L1000 assay
aurora kinase A. The protein encoded by this gene is a cell cycle-regulated kinase that appears to be involved in microtubule formation and/or stabilization at the spindle pole during chromosome segregation. The encoded protein is found at the centrosome in interphase cells and at the spindle poles in mitosis. This gene may play a role in tumor development and progression. A processed pseudogene of this gene has been found on chromosome 1, and an unprocessed pseudogene has been found on chromosome 10. Multiple transcript variants encoding the same protein have been found for this gene. [provided by RefSeq, Jul 2008] (NCBI Entrez Gene Database, 6790)
Link: https://ncbi.nlm.nih.gov/gene/6790

Increased expression (250):
XIC, KRT19, FRS2, CEACAM6, CA2, PLK2, CHAC1, S100A8, CHI3L1, YBX3, LSM5, CRISP3, SLC35D1, RNF128, IGLL1, GPNMB, GALNT3, TGFA, CPA3, PERP, PLAAT3, PCNA, SSBP2, H2AC6, TFPI2,
KCNJ16, SCGB2A1, PCDH9, G0S2, SERPINB2, VAMP1, SCGB1D2, TPD52L1, ALB, CD9, FAM3C, SCPEP1, POU2AF1, DEFA4, CFD, MS4A3, GADD45A, HMGN3, STK26, CLC, CSTA, AUTS2, BLNK, TXN, CRYBG1,
SLC39A8, AKAP9, CLEC2B, FN1, BACH2, NTS, H1-2, TRIB2, MDM2, S100A9, ANXA4, ECM1, PRKAR2B, STEAP3, GREM1, RALB, INAVA, PRAME, TRIP6, SALL1, ACSL1, S100A12, SCGB2A2, CDKN1A, CRABP2,
OGA, SORBS2, RND3, S100A10, SCAF4, CHP1, ALOX5, H2BC5, NCF1C, PDZK1, AHNAK2, ZDHHC11, TCN1, GSDMB, ELANE, SEC14L1, SERPINA1, CAST, EPB41L3, ASNS, PAX5, RHOB, S100P, NPL, PLA1A,
FGG, FLRT3, PLEKHM1, CTBP2, KRT6A, SIRPA, BBOX1, IL1B, PPP1R3C, FHOD3, DTX4, CD55, RSRP1, IL1RN, MT1X, CITED2, TCL1A, TXLNA, SH3BP4, IPO13, KRT13, GAB2, H2BC9, HK2, MET,
SUPV3L1, DDAH1, POSTN, FNDC3B, RRAGD, KRT7, CEACAM8, RUBCNL, ASXL2, GLUL, CCNG2, ADM, VEGFA, ENAH, JCHAIN, MXRA5, PDZD8, CDK14, HLA-DQA1, C14orf132, ALDH8A1, CDH1, CA12, VPREB1, TOB1,
ALDOB, ZNF83, LGALS4, HBD, RABEP2, RGS5, HSPA6, PRNP, CCDC88A, CD44, DMTF1, ZNF43, UBA6, DSTN, PLAAT4, ADAM28, RGCC, FKBP11, CYFIP2, BTG1, FGB, PPP3CA, GBA1LP, PBX3, SLC30A1,
AZU1, MXD1, BEX1, GALNT14, PPP4R3A, MTMR3, PPP1R16B, PLCB4, CYP4B1, HRK, PHIP, GOLGA8H, MAP7, BTF3P11, PSCA, CNOT4, KRT15, RBM34, IFI16, SLCO4C1, UCHL1, SLC38A2, ELMO1, NBPF10, TENT5C,
YBX1, MGAM, S100A11, NUDT3, ADIRF, LEF1, DDX21, EHD3, MZB1, LRP8, PRODH, PDZK1IP1, TSPAN1, ARAP2, MIS18BP1, IGF2R, LXN, AGAP1, RAB38, HSPA5, ZC3HAV1, TGIF1, DDIT3, HSPA2, PTK2B,
OCRL, ADAM10, NCOA3, THAP9-AS1, PRTN3, ZNF638, MAGED1, CXADR, GNAS, PAPSS1, ADCY1, PKD1P1, GNA13, RSF1, MME, REG1A, ISYNA1, KIF5B, SPRR3, KDM7A, ATP1B1, OFD1, PABPC4, SPINK1, DENND1B

Decreased expression (249):
PRMT1, MYBPC1, BST2, GPC3, RNF167, XPO7, DLK1, PUF60, TCIM, ASH2L, STXBP2, ALDH1A2, CD34, RPS4Y1, EIF4EBP1, ARID4A, PDLIM2, F2R, CST3, CDCA4, ISLR, PDGFRL, SKIC8, ACTL6A, PLA2G2A,
TMOD1, C7, RBM3, IFITM1, LYRM4, OXA1L, CDC42, IGF1, CCNB1IP1, RAD23B, HEY1, SFRP1, IKBKE, TMEM100, ANXA6, TMEM204, IKZF1, IARS2, TMED3, FKBP10, TNNC1, SPARCL1, PDLIM3, IFRD2, SLC25A11,
DCTPP1, LAMP5, RNASEH2A, PPP2R3C, SLC26A3, DACH1, NUCKS1, AGR2, FBN1, MRPS16, CAMKK2, FKBP14, NR4A1, ITM2A, COL3A1, IQGAP2, SCG5, H1-0, KLHL23, SPTSSA, DIO2, TIMM9, IDH2, ICAM2, JAM2,
CPVL, LOX, RFC2, RPA3, TRAPPC3, SPRY1, CSRP3, RSL1D1, BAX, CARHSP1, TSPYL5, CD2, MEF2C, UBE2NL, CARMIL1, SLIT2, FABP7, VCAM1, SLN, PLPBP, CHMP6, DMD, NR2F1, NSMF, SFRP4,
POLR3K, PRKCQ, PRF1, DAD1, GYG1, AURKA, PDE2A, SLC39A4, HAUS4, PRMT5, DENND2B, LAPTM4B, FPGS, MAGT1, FXYD6, PLAT, BIRC5, GSTA4, IGF2BP3, PIP5K1A, UGT2B28, FILIP1L, ANKRD10, ZW10, EEF1D,
MFHAS1, THYN1, DET1, COQ8A, PLAGL1, DLST, CNPY3, TMED9, NHS, SERPINB6, IL32, SPRED2, SMARCD2, IL2RB, TMEM106C, NDUFA7, PCGF2, HACD1, CD1C, SRC, SLC39A14, ERAP2, ABHD4, FHL3, PCYOX1L,
CD320, ARL1, RELN, MEOX1, OTULINL, NSL1, CHEK2, PBK, BMP6, CLCA1, MCTS1, TAF15, PTGIS, MEIS2, THBS4, EPHB2, GIMAP5, PRPF19, TNNT1, PRKAG1, MAL, CCR5, PYCR1, BANF1, MYL1,
KLHDC3, UQCRC1, IGBP1, OAZ1, SNX17, MRPS28, TSPAN31, NAT1, COL15A1, PENK, CHODL, LGALS1, TYRP1, ECI2, IFT52, RFC5, COMMD4, CD4, RPS5, GEMIN2, KYAT3, PDE3B, MPI, ADGRE1, POGLUT2,
CCL5, TRIP10, CDKAL1, CNOT7, CHI3L2, KRT20, EPAS1, ADCY3, UBE2I, GET3, ILK, ADSL, SRPX2, ICAM3, SPAG4, SIAH2, DIABLO, MYCL, NIPSNAP2, GCH1, QPRT, METRN, ACOT9, USP14, GNG4,
TCEAL1, MRPL17, SLC50A1, CRYL1, LMCD1, LCP1, BATF3, GSTT2, PSMB6, TCEAL9, HS2ST1, EGR3, RIOX2, ESD, TMEM38B, SEMA4C, GCHFR, EMC9, CLDN3, MANSC1, ALDOA, VIPR1, RPP40, RASIP1
